Gene set: PPA1
Species: Homo sapiens
Database: Harmonizome dataset CM4AI KOLF21J CRISPRi Gene Perturbation Atlas
Description: pyrophosphatase (inorganic) 1. The protein encoded by this gene is a member of the inorganic pyrophosphatase (PPase) family. PPases catalyze the hydrolysis of pyrophosphate to inorganic phosphate, which is important for the phosphate metabolism of cells. Studies of a similar protein in bovine suggested a cytoplasmic localization of this enzyme. [provided by RefSeq, Jul 2008] (NCBI Entrez Gene Database, 5464)
Set type: gene perturbation
Association: gene-gene perturbation associations by differential expression of gene A following perturbation of gene B
Measurement: gene expression by RNA-seq

Increased expression (251):
SNRPN, LRRD1, SLC5A8, ZNF503, CDH9, PON1, BTLA, DGAT2L6, SERPINE1, GRXCR2, TBX15, SH2D7, RASL10A, UPK3A, MICAL2, ERAS, CYP26C1, FPR2, WEE2, MS4A6E, COL19A1, NTRK2, TPBGL, TMPRSS11A, FAM90A26,
CSMD3, SFXN3, MYOM3, SPINK14, MUC20, KRT72, ACOT12, AVP, PRDM12, LGALS4, RPEL1, HMX3, GYS2, GSTT2, SPINK13, CRIP3, FAM184A, SLC39A2, TNFAIP6, BIRC3, ASMT, CCT6A, CA11, KCNIP3, KHDC3L,
KCNE4, TTLL1, ABCA4, SLX4, CATSPERH, TMOD4, ZNF726, ST6GALNAC1, AANAT, GOLGA6L10, DUSP8, FIMP1, HUS1, MYZAP, WDR64, TMEM260, GIPC3, DEPP1, DRC11L, OR2I1, SPEGNB, PRRT1B, LOC124902436, RAMACL, SMIM45,
UBE2L5, MINAR2, CCDC198, CCN6, GRAP, SPATA25, LY6H, C1QL2, KLRF1, MC1R, POLR2I, LDHAL6B, LOC107986837, CD48, AGT, CLDN9, IFIT2, SVEP1, PLEKHD1, PIWIL1, TBX10, CLEC6A, HSH2D, MLANA, LTB,
LGSN, NPIPB8, IL1R2, ST3GAL1, TSPO2, CACNG2, NKX2-6, MT1A, TMPPE, TBC1D28, CD177, HSPB2, CISH, CTSH, HGFAC, GPR68, PCDHGB1, CROCC2, PARG, HLA-G, NKX6-2, TUBA1B, MT1H, ALDH3A1, PXT1,
FUT3, POTEI, LST1, BRDT, SLC4A1, RNF112, ANKRD33, CER1, GRIN3B, ALKBH1, LMOD3, HKDC1, PCDHGA2, HTR1A, PAGE4, EMILIN1, ERICH6B, ITGA11, CERKL, TTC16, GPR12, GRK7, TSLP, CYSLTR1, FAM163A,
JSRP1, DRD2, TDO2, MS4A4E, KRTAP13-4, MS4A12, GALNT5, IL17D, TMEM88, SERPINC1, UPK2, OR52N4, DSPP, ART1, HSPE1, ZNF804A, NDUFB5, UFSP1, NR4A3, CD180, SMCO1, CTRB2, METTL21C, PODN, MMP10,
KCNH3, CGA, KLHDC1, PPY, HDDC2, CD8B, ZBED6, MXD4, KCNJ11, BHMT, PPP1R27, AMDHD2, ADRA1B, ACAN, EVI2A, PSMA8, KCNA7, LRRN4, CACYBP, BPHL, SNRPD1, SBF1, ATP6V1F, MRM2, ADISSP,
CATSPERZ, OLA1, ZNF99, GLRA3, IGFBP2, SMCR8, MLLT6, ZCCHC10, FABP6, NDUFA12, PAFAH1B1, KLF13, RPL5, PAIP2B, CDC42EP3, DIPK1A, STARD4, VCPIP1, BCL2L2, ORC4, BCL2L10, TRAF2, RPS27A, MEX3D, RANBP1,
LCA5, TSPYL4, SCYL3, PPIB, RPL9, F11R, ZNF550, SACK1E, KIAA0930, LMBR1L, ZNF230, MT1G, IFITM1, EIF6, PNRC1, NDUFB7, KIRREL1, KCNH1, PRPF40A, RILPL2, PRSS12, KLHDC10, RPS14, BRI3, ADI1,
DNASE1L1

Decreased expression (131):
GRIN2A, SOX7, MVK, GCLC, LXN, CDH3, LGALS3BP, ZNF200, ZNF518A, SMC1B, BARD1, ZNF343, MYOZ1, ASTE1, SGCZ, HYDIN, TIE1, CFAP58, THAP8, PNPO, TSBP1, EXT1, ZNF578, APH1B, INKA1,
DLGAP1, RPRML, IQUB, FER, SPATA17, ZFAND2B, ARHGAP39, SIK1, CLK4, SLC44A4, LRRC63, IGF1R, YY2, SHC4, SLC5A9, TMEM121, LMNTD2, COL16A1, PTAFR, OR1F1, POMC, C5orf58, OVGP1, IRF4, KCNG2,
BTN3A3, SLC22A8, TOP3A, ARHGEF38, ZFP3, LRRTM1, CIMAP1D, LYST, SLC25A45, PCDHB12, CYP4Z1, IL18, C2CD4D, PRSS51, ZNF471, RELN, TMEM150B, RIBC2, TTC22, LYG2, GABRB1, DCDC2B, GHR, APOBEC2, PGBD4,
RAD9B, DNAH2, TNMD, DMRT1, MAMDC4, TCAP, FLRT3, CCDC178, RFX2, FADS2, PPA1, RPS6KL1, FOCAD, FAAH, ZBTB8B, DPP4, MGAT4C, PRUNE1, EDC3, PRR13, MED14, SMYD2, RBM19, INSYN2B, RGS16,
CGNL1, HEATR3, C1orf216, ALDH4A1, TMEM213, GMIP, ATPAF1, MASP1, EXO1, CILP2, CNOT12, TNPO2, ATP11A, ROBO1, SSBP2, SNUPN, MYO5B, RBFA, NMB, TMTC4, GLYATL2, CBLC, NRP1, CDH18, RBM25,
SLC4A11, CASP8AP2, MASP2, CCDC136, AGO2, RPRD1A
